Silenced gene: HIVEP1
Species: Homo sapiens
Database: CM4AI KOLF21J CRISPRi Gene Perturbation Atlas, Harmonizome

Up-regulated genes (255):
ADRA1B, UGT2B4, DPF3, PRR18, PRSS33, PTPN7, ADAM29, RGS8, SLC22A16, SMAD4, ZCCHC2, MED26, NAXE, CATSPER3, KHDC3L, SUPT20HL2, SPINT4, SVIL, SRD5A2, ISM2, PRMT7, IL31RA, SLC6A13, BATF, COMP,
OSGIN1, RAD51AP2, PSMB7, PSD2, FBXL8, GMEB2, RABGAP1, POPDC3, ANKRD11, SKOR1, SLFN11, CCDC78, MGARP, ALLC, FGR, TBX20, HLA-DQB2, FOXC2, DLX4, TOM1L1, PSKH2, BPIFB4, FAM9B, S100P, CCDC166,
RPS15, ARHGAP36, DHH, TBX10, ZSCAN5B, RAET1E, MYL4, SERTM2, ARMCX1, MUC22, ANKRD2, C8B, GOLGA6B, SLC5A1, LTB, GDF10, FAM237B, LCN8, MARCHF3, LOX, CIMIP2C, CLEC4A, RGS16, MROH5, C11orf91,
ADAMTSL5, WT1, CCER2, DBH, NDUFAB1, CD8B, LHFPL7, ZNF132, TEX101, BMI1, CDH5, BTNL9, LCN12, NKX6-3, SMYD1, HLF, RNF166, TAOK1, SLC22A11, MT1A, SLC2A2, EEF2, MTNR1B, UMODL1, NR4A3,
MYH15, ITGB2, SLC17A2, SPG7, OR14A16, CRLF3, TMEM156, HCRT, LCNL1, DEUP1, MOAP1, C3orf22, XKR8, ZC2HC1B, RETN, RP1, NICOL1, BBS5, TMPRSS13, HTR1B, PGAM4, CASQ1, THEM6, PSMA4, GNAT3,
TSGA13, RS1, AXIN1, PNMA8B, S100A1, GOLGA6L4, EGR2, PABPC1L2A, SYF2, GSTA1, PAX5, GAL3ST2, CERKL, ARMH2, GP1BA, ZNF556, KCNA1, CFHR3, BAHCC1, CISD2, SIGIRR, SLC18A2, WHR1, TAS2R13, IGF2,
RNF39, PDE3A, VPREB3, ADH6, LPO, EMP1, GDNF, OR52E5, PPP1R27, PKHD1L1, CNOT10, ZNF735, GSTT2, PFN4, CISH, PHACTR3, MUC13, HK3, ZNF503, AIPL1, MRPL4, H4C12, SCIMP, NGDN, GZMM,
PCDHGA9, SLC5A9, METTL6, SPATA31A6, RAB44, NT5M, CLDN34, PPP1R16A, HRCT1, ZACN, GRM6, TMEM191B, TMEM151A, GLDC, FOXE3, CENPH, LYPD4, ZNF695, ZNF182, KLK11, ZNF605, MYH8, BEST3, APBB1IP, KLHL34,
OASL, NOL3, TBPL2, CDIPT, CEP295NL, C20orf204, CXCR4, CRHBP, LY86, OLIG3, GAGE10, NOTO, HAND1, TTC29, REP15, VCX3B, CXCL16, PTH1R, SUN3, WNT8B, MEIS1, GRIA1, SLC38A11, FCMR, PGA3,
CDHR4, WDR72, IFNE, BTK, BCO1, SDR16C5, SLC4A1, ENTR1, P2RY10, TNFRSF14, LRRC61, OR56A3, DMP1, TMEM215, CCDC163, TM4SF20, EIF4E1B, RSAD2, FAM221B, MACROH2A2, PTGIR, TRMT44, GLG1, RNF14, CAMK2A,
CFAP418, EMC3, COXFA4L2, ZNF587B, CELF1
